CPC012 A375 6H-BRD-K35004659-10.0
Homo sapiens, Enrichr library LINCS L1000 Chem Pert

Set type: genes differentially expressed after treatment with a drug or compound
Resource: https://clue.io/

Up-regulated or higher (102):
NOSIP, UBQLN2, CDC42EP1, ARID1A, ERAL1, NKAPD1, GAPDH, DICER1, DLEC1, ACTG1, CDKN2D, ARHGEF6, ARFGAP1, DHRS12, HDGFL3, ERG, APC2, ARHGEF3, ATXN2L, TLCD3A, KIF5C, UTP14A, ASPH, ASMTL-AS1, ARHGAP35,
COPZ2, PLS1, ARHGAP19, SLC25A13, HLF, SMNDC1, ADH5, ATXN3, CTF1, ATP6V0E1, HGD, FLJ42627, PLCE1, FGF14, PRCP, UBE2C, HDAC6, HSD17B11, CD3E, HNRNPAB, AKT1, ABCA4, GHR, PDIA5, HTR5A,
HOMER2, TGFB2, RHOV, HLTF, ZNF148, ADCY2, KRT12, FAIM, ARHGAP22, EPS8L2, BRAP, COCH, DNASE2, AP1S1, GRN, UGT8, CPD, CENPS, CDC40, GYS1, XIST, CA4, FANCI, AASS, ZNF512B,
CCDC144A, NUBP2, C11orf71, CEP83, STIMATE, MPC2, ASGR2, RAP1GAP, GADD45B, GUCY1B1, HEBP1, GTF2H3, AKR1B1, APOE, LDAH, VAV3, IL27RA, CDK5R1, KRT13, JMJD7, CARMIL1, TCP11L1, BIRC2, KCNJ3, CEP76,
LAP3, ERAP1

Down-regulated or lower (28):
AMDHD2, ANO3, API5, ARHGEF40, ARID3B, ASB1, ATG2A, C3orf18, CHD3, CNIH1, EGFR, EID1, ELMO1, EML3, FERMT2, GFI1B, HROB, HSPH1, HUS1, LPGAT1, LSR, MELK, MPP3, OXCT1, PRLH,
RPN1, STAT5B, TIMM17B
